Ccl21 Antigen-Expressing Networks Autoimmune GSE130979 1
Mus musculus, Enrichr library RNAseq Automatic GEO Signatures Mouse

Study: GSE130979
Set type: genes differentially expressed between conditions of a GEO RNA-seq study

Up-regulated or higher (250):
Irf5, Cd40, Cd244a, Trbc2, Igkv17-127, Myo1g, Spi1, Sash3, Rinl, Cd53, Ccdc69, Sema7a, Ppp1r16b, Hcst, Jak3, Iglc3, Ikzf3, H2-DMb1, Themis2, Ighm, Ighv1-80, Dusp4, Slc14a1, Rasal3, Laptm5,
Gata3, Inpp5d, Lck, Slc28a2, Ly6d, Acp5, Trbv16, Relt, Satb1, Ncf1, Slfn2, Mzb1, Gimap6, Arhgap45, Prkcd, Bank1, Pik3cg, Kbtbd11, Lax1, Ptpn6, Adgrg5, Limd2, Izumo1r, Plcg2, Tnfaip8l2,
Nuak2, Gimap3, Il2rb, Mxd1, Gpr183, Napsa, Traf1, Snx20, Fli1, Gimap7, Plcl2, Cd2, Fen1, Cd52, Rubcnl, Ccr6, Mcm5, Pld4, Ifi30, Plbd1, H2-DMa, Gpr68, Cyp4f18, Cyth4, Flt3,
Stk4, Trbv2, Sla, Cr2, Pstpip1, Ikzf1, Trbv13-1, Arid3a, Cd180, Lyz2, Pou2af1, RP23-41B18.5, Cd79b, Tnfaip3, Arhgap30, Zc3h12a, Igkv9-124, Pax5, Rcsd1, Tgfb1, Ciita, Sell, H2-Ab1, Gmfg, Havcr1,
Arl5c, H2-Ob, Atp2a3, Cd3g, Dok2, Lbr, Scimp, Il16, Ms4a6b, Tent5c, Ighv1-15, Adora2a, Lpxn, Cd8b1, Klhl14, Btk, Fermt3, Kmo, Rilpl2, Map4k1, Gapt, Cxcr4, H2-Aa, Il10ra, Itgb2,
Bcl11b, Tlr12, Cdc42se2, Cd83, Il9r, Ly9, Susd3, Irag2, Ggta1, Plcb2, Trbv15, Rgcc, Cxcr3, Arrb2, Ripor2, Spn, Otulinl, Lat2, S1pr1, Sit1, Ccl22, Rasgef1b, Il21r, Dnase1l3, Itgb7,
Arhgap4, Gm8369, Tlr9, AB124611, Trpv2, Arhgap25, H2-Eb1, Hck, Slc46a3, Was, Trbc1, Wdfy4, Lcp2, Tagap, Vps37b, Rgs14, Trbv1, Lat, Ncf2, Elmo1, Ankrd33b, Rac2, Cd37, Ighv1-75, Bin2,
Cd96, Nlrp1a, Il2rg, H2-DMb2, Plekho1, Cd74, Pik3cd, Rnase6, Fyb1, Nrros, Rnf19b, Tlr1, Nfkbid, E2f2, Cd79a, BC021614, Tnfrsf13b, Ccr8, Lyn, Rrad, Pik3r5, Hmga1, Lcp1, Ptk2b, Nckap1l,
Ptpn1, Myo1f, Slfn1, Igkv12-40, Ighg2c, Tespa1, Septin1, Prkcb, Zap70, Nxpe3, Dock8, Zfp831, H2-Eb2, Cd6, Klhl6, Tlr11, Kcnab2, BC035044, Pde2a, Gm28053, Trac, Gimap4, Gpr132, Treml4, Itgal,
Cd38, Ets1, Fgr, Hcls1, Rogdi, B4galnt1, Bfsp2, Arhgap9, Ighv9-3, Selplg, Dok3, Arhgdib, Ptprcap, Syk, Dock2, Grb2, Igkv6-20, Irf8, Il1b, Ncf4, Iglc2, Crlf3, Mpeg1, Lyl1, Coro1a

Down-regulated or lower (250):
Eda2r, Sparcl1, Arsj, Ccdc8, Serping1, Adamts5, Adamts1, Rcn1, Ssc5d, Dact1, Mmp2, Mgp, F3, Clstn1, Parva, Lbp, Sh3d19, Col4a1, Fat1, Lum, Fbn1, Bace1, Abca8a, Zfp521, Gja1, Sema3c,
Ltbp1, Jam2, Synpo, Pard3b, Dchs1, Col4a4, Errfi1, Adamts2, AI464131, Gsn, Nhsl1, Gas1, Enpp5, Ar, Lzts2, Emilin1, Scara5, Wnt5a, Glis2, Vegfa, Pcsk5, Fads2, Cygb, Dlc1, Tacc2,
Eln, Sema3b, Adgrd1, Angptl2, Pcdhgc3, Npas2, Svep1, Ptgfrn, Smoc2, Emp2, Aebp1, Lox, Col4a2, Gask1b, Cavin1, Plce1, Ecm2, Evc2, Col5a3, Meis1, Pdzd2, Nlgn2, Scara3, Il33, Bgn,
Mn1, Mtss2, Dkk3, Eml1, Itgbl1, Tgfb3, Fkbp14, Adamts19, Ccdc80, Olfml2b, Rhou, Crip2, Fstl1, Pdgfra, Bok, Fbln2, Igfbp7, Prss23, Pxdn, Matn2, Loxl1, Pcsk6, Rbfox2, Erbb2, Cttn,
Nedd4, Naalad2, Thbd, Serpine2, Tcaf1, Hspg2, Amotl1, Col15a1, Boc, Scn7a, Col1a1, Dcbld2, Ephb4, Ppp2r2b, Mrc2, Cald1, Plxdc2, Pcdh19, Ism1, Nid1, Lamc1, Col6a1, Frmd6, Fam171a1, Igfbp5,
Dcn, Mpzl1, Col5a2, Fzd4, Cbx6, Gpc6, Bmp1, Gpr153, Neo1, Cys1, Sfrp1, Lama2, Cpxm2, Serpinh1, Col6a6, Ogn, Gdf10, Pard3, Atp1a2, Smtnl2, Col4a5, Ntrk2, Ntn1, Reck, Adamts15,
2900026A02Rik, Pcolce, Pam, Cyb561, Plekha6, Sulf1, Creb3l1, Nfix, Cd34, Six5, Podn, Mfge8, Fam13c, Tshz2, Cdon, Folh1, Antxr1, Col5a1, Igdcc4, Agtr1a, Fbln1, Serpinf1, Col1a2, Timp3, Col3a1,
Adamtsl1, Col6a3, Lama4, C1s1, Ces2g, Akap12, Adamts4, Syde1, Prrx1, Lamb2, Plpp3, Ccn1, Gulp1, Dpt, Bicc1, Amotl2, Sertad4, Card10, Arhgef25, Lgi2, Smo, Arhgef17, Arhgap29, Ddr2, St8sia2,
Pcdhb11, Medag, Slit3, Thra, Lamb1, Col18a1, Fhl1, Htra3, Prelp, Slit2, Mfap4, Ltbp3, Itih5, Rtl9, Tns2, Sparc, Grb10, Sgcd, Gpc3, Ahnak2, Slc4a3, Tnxb, Hmcn2, Kank1, Dennd2b,
Rgma, Ptch2, Col16a1, Fndc1, Adgra3, Dlg5, Ltbp4, Clec3b, Irs1, Ces1d, Col14a1, Fads3, Mest, Col6a2, Rtl3, Lsamp, Zfp532, Aldh1a1, Pls3, Sned1, Farp1, Csf1, Yap1, Loxl2
